# LJP009 HA1E 24H-GSK-1059615-3.33

Organism: Homo sapiens
Source: Enrichr library LINCS L1000 Chem Pert
Set type: genes differentially expressed after treatment with a drug or compound
Resource: https://clue.io/

Up-regulated or higher (50):
- AHNAK2 (AHNAK nucleoprotein 2)
- ASPN (asporin)
- C2CD5 (C2 calcium dependent domain containing 5)
- CA11 (carbonic anhydrase 11 (inactive))
- CAMLG (calcium modulating ligand)
- CCNI (cyclin I)
- CDK19 (cyclin dependent kinase 19)
- CES1 (carboxylesterase 1)
- CHI3L1 (chitinase 3 like 1)
- CXADR (CXADR cell adhesion molecule)
- CYTH1 (cytohesin 1)
- DDB2 (damage specific DNA binding protein 2)
- DEPP1 (DEPP autophagy regulator 1)
- DPYD (dihydropyrimidine dehydrogenase)
- DUSP6 (dual specificity phosphatase 6)
- EGR1 (early growth response 1)
- FLRT2 (fibronectin leucine rich transmembrane protein 2)
- FOXG1 (forkhead box G1)
- GAB2 (GRB2 associated binding protein 2)
- GREM1 (gremlin 1, DAN family BMP antagonist)
- H1-0 (H1.0 linker histone)
- H2BC8 (H2B clustered histone 8)
- HOXA5 (homeobox A5)
- IRS2 (insulin receptor substrate 2)
- LIMS1 (LIM zinc finger domain containing 1)
- MAFB (MAF bZIP transcription factor B)
- MAN2A1 (mannosidase alpha class 2A member 1)
- MANSC1 (MANSC domain containing 1)
- MCTP1 (multiple C2 and transmembrane domain containing 1)
- MEGF9 (multiple EGF like domains 9)
- MTA1 (metastasis associated 1)
- NELL2 (neural EGFL like 2)
- NRGN (neurogranin)
- P4HTM (prolyl 4-hydroxylase, transmembrane)
- PF4 (platelet factor 4)
- PLXNC1 (plexin C1)
- PPBP (pro-platelet basic protein)
- RPS27L (ribosomal protein S27 like)
- SCAF11 (SR-related CTD associated factor 11)
- SKAP2 (src kinase associated phosphoprotein 2)
- SOX4 (SRY-box transcription factor 4)
- STX1A (syntaxin 1A)
- SULF1 (sulfatase 1)
- TIMP3 (TIMP metallopeptidase inhibitor 3)
- TNFSF10 (TNF superfamily member 10)
- TNNT1 (troponin T1, slow skeletal type)
- TTC3 (tetratricopeptide repeat domain 3)
- USP1 (ubiquitin specific peptidase 1)
- VAT1 (vesicle amine transport 1)
- WDTC1 (WD and tetratricopeptide repeats 1)

Down-regulated or lower (110):
- ASS1 (argininosuccinate synthase 1)
- BNIP3 (BCL2 interacting protein 3)
- PAGE4 (PAGE family member 4)
- SRGN (serglycin)
- MSMO1 (methylsterol monooxygenase 1)
- SCUBE2 (signal peptide, CUB domain and EGF like domain containing 2)
- RNASET2 (ribonuclease T2)
- INSIG1 (insulin induced gene 1)
- TMEM47 (transmembrane protein 47)
- CRYAB (crystallin alpha B)
- AK4 (adenylate kinase 4)
- EPHA3 (EPH receptor A3)
- HAPLN1 (hyaluronan and proteoglycan link protein 1)
- DHCR24 (24-dehydrocholesterol reductase)
- EIF5A (eukaryotic translation initiation factor 5A)
- COX11 (cytochrome c oxidase copper chaperone COX11)
- KCNJ16 (potassium inwardly rectifying channel subfamily J member 16)
- PALLD (palladin, cytoskeletal associated protein)
- ITIH5 (inter-alpha-trypsin inhibitor heavy chain 5)
- SLC4A4 (solute carrier family 4 member 4)
- P3H2 (prolyl 3-hydroxylase 2)
- LOXL1 (lysyl oxidase like 1)
- C3 (complement C3)
- FHL1 (four and a half LIM domains 1)
- ZIC1 (Zic family zinc finger 1)
- PAX8 (paired box 8)
- ARHGAP29 (Rho GTPase activating protein 29)
- UCHL1 (ubiquitin C-terminal hydrolase L1)
- ITM2A (integral membrane protein 2A)
- TRIM29 (tripartite motif containing 29)
- CAV1 (caveolin 1)
- WFDC2 (WAP four-disulfide core domain 2)
- HIGD1A (HIG1 hypoxia inducible domain family member 1A)
- NFIL3 (nuclear factor, interleukin 3 regulated)
- PGK1 (phosphoglycerate kinase 1)
- HSPB8 (heat shock protein family B (small) member 8)
- ID4 (inhibitor of DNA binding 4)
- PSMB8 (proteasome 20S subunit beta 8)
- CXCL8 (C-X-C motif chemokine ligand 8)
- PCOLCE2 (procollagen C-endopeptidase enhancer 2)
- CAV2 (caveolin 2)
- KANK1 (KN motif and ankyrin repeat domains 1)
- IGFBP4 (insulin like growth factor binding protein 4)
- LIPG (lipase G, endothelial type)
- AOC1 (amine oxidase copper containing 1)
- RCAN1 (regulator of calcineurin 1)
- LCN2 (lipocalin 2)
- HMGCS1 (3-hydroxy-3-methylglutaryl-CoA synthase 1)
- COTL1 (coactosin like F-actin binding protein 1)
- RBPMS (RNA binding protein, mRNA processing factor)
- CXCL6 (C-X-C motif chemokine ligand 6)
- CHI3L2 (chitinase 3 like 2)
- PLPP3 (phospholipid phosphatase 3)
- SLC1A1 (solute carrier family 1 member 1)
- IL32 (interleukin 32)
- PGM1 (phosphoglucomutase 1)
- CYTL1 (cytokine like 1)
- CD47 (CD47 molecule)
- CXCL1 (C-X-C motif chemokine ligand 1)
- SPARC (secreted protein acidic and cysteine rich)
- LOC100505650
- IDI1 (isopentenyl-diphosphate delta isomerase 1)
- PLA2G2A (phospholipase A2 group IIA)
- S100P (S100 calcium binding protein P)
- YIF1A (Yip1 interacting factor homolog A, membrane trafficking protein)
- FABP7 (fatty acid binding protein 7)
- PLAT (plasminogen activator, tissue type)
- CFD (complement factor D)
- PNP (purine nucleoside phosphorylase)
- DNAJB6 (DnaJ heat shock protein family (Hsp40) member B6)
- MATN2 (matrilin 2)
- MALL (mal, T cell differentiation protein like)
- KDM4B (lysine demethylase 4B)
- PTGDS (prostaglandin D2 synthase)
- COL1A2 (collagen type I alpha 2 chain)
- SFRP1 (secreted frizzled related protein 1)
- OLFM4 (olfactomedin 4)
- ACTG2 (actin gamma 2, smooth muscle)
- IGF1 (insulin like growth factor 1)
- PFN2 (profilin 2)
- PDZK1 (PDZ domain containing 1)
- TMEM100 (transmembrane protein 100)
- PRSS2 (serine protease 2)
- RDH11 (retinol dehydrogenase 11)
- COL9A3 (collagen type IX alpha 3 chain)
- SC5D (sterol-C5-desaturase)
- DNAJB1 (DnaJ heat shock protein family (Hsp40) member B1)
- COL6A2 (collagen type VI alpha 2 chain)
- BASP1 (brain abundant membrane attached signal protein 1)
- QPRT (quinolinate phosphoribosyltransferase)
- TFF1 (trefoil factor 1)
- ADAMTS1 (ADAM metallopeptidase with thrombospondin type 1 motif 1)
- SCRG1 (stimulator of chondrogenesis 1)
- PGAM1 (phosphoglycerate mutase 1)
- TFF3 (trefoil factor 3)
- LTF (lactotransferrin)
- IGFBP3 (insulin like growth factor binding protein 3)
- CADM1 (cell adhesion molecule 1)
- MYH11 (myosin heavy chain 11)
- NFKBIA (NFKB inhibitor alpha)
- PLOD2 (procollagen-lysine,2-oxoglutarate 5-dioxygenase 2)
- TM4SF1 (transmembrane 4 L six family member 1)
- GYG1 (glycogenin 1)
- CA12 (carbonic anhydrase 12)
- COXFA4L2 (cytochrome c oxidase hypoxia associated subunit FA4L2)
- CD24 (CD24 molecule)
- RGS5 (regulator of G protein signaling 5)
- KRT18 (keratin 18)
- STC1 (stanniocalcin 1)
- ACAT2 (acetyl-CoA acetyltransferase 2)
